BRD-K32582260
Homo sapiens, Harmonizome dataset LINCS L1000 CMAP Chemical Perturbation Consensus Signatures

Set type: small molecule perturbation
Association: gene-small molecule associations by differential expression of gene following small molecule perturbation
Measurement: gene expression by L1000 assay

Increased expression (245):
MCM6, RBM28, THAP7, EIF1AX, LMAN1L, BMAL1, NDUFS6, KLK3, SRRD, POPDC2, LBR, KLK2, ESR2, MCM5, CSTF1, EML3, NUDT7, PITPNB, PPIE, COQ7, RELB, GSTT1, RLN1, SP2, ZNF37BP,
H2AC8, SULT2B1, RRP15, SLC49A3, CEP112, CREB5, MED31, CDH10, PMEPA1, NOX4, CRY1, LIF, N4BP1, DDRGK1, ZNF112, PSMA4, BCL2L1, SLC4A8, RERGL, SPOCK1, SMS, SRSF3, KLF3-AS1, PLEKHG3, PMFBP1,
TBX4, CENPM, ZMPSTE24, SLC44A4, TIMM22, TEAD4, CC2D2B, PHB1, ALG12, BLVRA, SIGLEC15, APOLD1, MRPL20, UQCR10, NBL1, CAMKK2, SSX7, MRE11, METTL1, PRRG1, DNAJB12, SLC25A16, UPP1, NKX3-1, PRPS1L1,
SPIN2A, TSKS, KCNAB1, CLCF1, NUP43, PANK2, PPY2P, NFKBIE, SLC12A1, SC5D, ETNK1, FERRY3, FBXW12, CHMP4A, RELN, MPP3, PRPF4, MOBP, CDK5RAP1, B3GAT1, ZIC4, C1orf174, TUBG2, OGN, ACOT9,
NELL1, PLA2G6, CHST12, C1QTNF3, USP3, THAP10, CPA4, MAGEB1, NFYC, BTG2-DT, ACP3, FGF13, DIO3, FASLG, PDE4D, PTGS2, TIMM9, TNFAIP2, NOP56, RBL1, CHN2, LPAR1, GRM5, CRYBB2P1, NDUFA9,
KAZALD1, EBNA1BP2, SNRPD3, CDC73, TRMU, SLC48A1, STAG3L4, PSMB2, RHBDD3, ZNF764, TTC4, RAB30, TBL1X, ZNF266, TAS2R9, SNRPA1, C5orf15, ARPP19, TTC12, PRF1, MAZ, FOXJ3, PRPS2, GPATCH2, MAP6D1,
PANK4, ANKRD49, PPP3CC, GRM7, SCO2, UBIAD1, UPK3A, CTPS2, ADRB2, ESRRG, ADAMTS9, TMEM51, KLHL22, U2AF2, FAM76A, H2BC21, RHBDF1, PSMC3IP, SNW1, ZFYVE16, CPA2, H1-0, GRM3, CENPT, POM121L2,
RNF185, RDH11, CSE1L, CPLX2, EYA4, FCF1, PGAP4, CDK17, TGFB3, PTBP2, ZAP70, SLC38A6, PAIP1, KRABD4, CEACAM3, FEN1, SAMM50, PAGE4, PARP12, CTSW, REG3A, TMC5, EXO5, VPS37C, GNPTAB,
NSL1, EIF4E, SFI1, SLC5A4, NEU2, NFRKB, CCL5, SLC25A30, ZNF8, PRKCZ, PLEKHF1, PYGO1, PSPC1, DPEP3, REG1B, ZNF234, CBX3, NACA4P, PPARGC1A, H2BC12, TRPM8, EFHD2, WDR25, ZNF180, DDIT3,
LONRF3, RPL23AP32, TIPIN, NOC4L, TJAP1, GRWD1, MRM2, CRYBB3, PCMT1, RLN2, CDCP1, ALOX15B, SIM1, TMEM223, YARS2, GRIA3, MRPL46, ORC5, SNHG32, DEGS1

Decreased expression (206):
PJA2, CSDE1, UBXN7, PCYOX1, TRAPPC10, ATP2B4, ELAVL1, DDOST, FGA, AP3B1, SERPINB10, SAA4, ATP2A2, HAMP, SYNE3, ADH1C, STEAP3, ANXA6, ANKS1A, DOP1B, DHX38, SCGB2A1, C2orf68, GOLIM4, EDEM3,
SPTBN1, GSTA1, HIPK1, ITIH2, EYA3, RPL3, NIPAL2, PAMR1, ZC3H13, SIPA1L1, FGG, COPB2, CDV3, RIDA, LMTK2, AKAP9, BCKDHA, MAN2A1, HSP90AB1, F3, SLC35E2B, RPS20, SLC1A3, USP14, RPS24,
DIS3, CTNNA1, SENP6, YKT6, ADH1B, DLG1, MXD1, NADSYN1, BLTP2, AGT, RNF146, USP39, DCAF6, PRRC2B, FBXW11, PPP2CB, PCBP1, KMT5A, SFTPD, LAIR1, CAND1, GRHL2, ALDH18A1, HSD17B4, B3GNT2,
EXOC2, CANX, RASSF2, PDZD8, HSPA4, CAPN7, H6PD, TARS2, CADM3, GOLGA5, MAOA, MAPK8, GART, GGCX, ORM1, GPR107, ELF1, CYP2C18, ZKSCAN1, ASH1L, FRYL, RANBP9, FCN3, VPS13B, ECHDC3,
HLA-DOA, SUMO1, TULP4, LAPTM5, CP, PCSK6, PCDHGA10, ATP1A1, DNASE2, NRG1, ATP2C1, ROCK1, MAPK14, TDO2, CPN1, RAB3GAP2, SEL1L3, FGB, ZFHX3, PCBD1, RAB1A, SET, RPL7A, KLHL12, CAV1,
SLC9D1, ARHGAP12, CDH11, BIN2, BHMT2, SERPIND1, CDC50A, HNRNPA3, PIBF1, DPP3, GLS2, RNF130, CCDC68, HUWE1, USP34, OSBPL11, AKR1C4, DNASE1L3, ABCA1, C5, RIPK2, ZNF778, LMBRD1, FBXW2, AHSG,
HDAC6, LAMTOR2, APLP1, DHTKD1, GFI1, YES1, VSNL1, LOC730101, ANO1, CYP2C19, GBE1, NTRK1, ANKS1B, NEBL, TMEM50B, HMBOX1, LMAN1, ANKFY1, PDIA5, P4HA2, BEX4, FKBP5, ACLY, ABCD3, RTCA,
TADA2A, GNAI3, SLC36A1, NCOA3, ADH1A, UPB1, TTC3, PER1, TMEM230, ATRN, IRAK3, FMO2, TOMM20, F2, PCK2, MATR3, KCTD20, AKAP11, PIP4K2A, TNFRSF10D, RDH16, TTLL1, HYAL1, RSU1, GABBR2,
SLC39A6, NSUN6, PYGL, ARHGAP44, C8B, PLPBP
